Transciptome 18 Breast Llines GSE152102 4
Homo sapiens, Enrichr library RNAseq Automatic GEO Signatures Human

Study: GSE152102
Set type: genes differentially expressed between conditions of a GEO RNA-seq study

Up-regulated or higher (250):
ABAT, ABCA12, ABHD2, ADCY1, ADGRG6, AGR2, AKR1C2, AMIGO2, ANK3, ANKRD50, ANXA9, APBB2, APPBP2, AR, ARFGEF3, ARHGAP35, ARID5B, ARMCX3, ARRDC3, ARSD, ATOSA, ATP9A, ATXN7L3B, AVL9, B3GALNT1,
BCAS1, BCAS3, BCL2, BCL2L11, BEX3, BRIP1, BTG2, CA12, CACNG4, CALCR, CCDC170, CDH1, CDYL2, CELSR2, CHD6, CITED2, CLSTN2, CLTC, CLU, COL4A5, COX6C, CPT1A, CRABP2, CUX1, CXCL12,
CXXC5, CYB561, DCAF7, DCDC2, DCPH1, DDX5, DHRS2, DHX40, DIP2C, DKK1, DNMBP, DOP1B, DSCAM, EEIG2, ELAPOR1, ELF1, ELOVL2, ELP2, EMP2, ENPP1, EPHA4, EPHA7, ERBB3, ESR1, EVL,
FBP1, FOXA1, FREM2, FXYD3, GATA3, GFRA1, GLUL, GNA13, GPD1L, GRB2, GREB1, GRHL2, GSE1, GSTM3, H1-0, H1-3, H2AC20, H2BC21, H3-3B, H3C6, HEATR6, HELZ, HERC1, HIPK1, HIPK2,
HMCN1, HSPB1, IFI6, IGF1R, IGFBP5, IGSF1, INPP4B, INTS2, IRS1, ISOC1, JARID2, KDM5B, KDM7A, KITLG, KRT18, KRT8, LAMP2, LAPTM4A, LARGE1, LGALS3, LMBR1, LNPEP, LONRF2, LPCAT1, MAGED1,
MAGED2, MAP3K1, MAPK6, MARCHF6, MCCC2, MED12L, MED13, MED13L, MEST, MGP, MID2, MLPH, MREG, MRPS23, MRTFB, MSI2, MTMR4, MYB, MYLIP, MYO5C, NAALADL2, NCOA3, NEBL, NECAB1, NHERF1,
NMD3, NPNT, NPY1R, NR2F2, NRAS, NRCAM, PAPSS2, PARD6B, PBX1, PCBP2, PDZK1, PFDN4, PGR, PIAS3, PIK3R1, PKIB, PLCB1, PLEKHF2, POLR2A, PPM1D, PREX1, PRICKLE2, PRKAR1A, PRLR, PRMT6,
PRR15L, PRSS23, PSMC5, PSMD6, PTEN, RAB15, RAB3D, RERG, REST, RHOBTB3, RMND1, RNFT1, RPS6KB1, RRM2B, SASH1, SCAMP1, SCUBE2, SDK1, SEMA3C, SEPHS2, SERINC5, SERTAD3, SESN3, SFXN2, SH3BP5,
SIDT1, SLC39A6, SLC6A14, SLC7A2, SMARCD2, SMG8, SMIM14, SPOPL, SPTSSB, STOM, SULF1, SULF2, SYDE2, SYNPO2, SYTL2, TANC2, TBC1D9, TCAF1, TENT5A, TENT5C, THOC7, TIMP3, TLK2, TMED10, TMEM150C,
TMEM164, TMEM64, TOB1, TP53INP1, TPD52L1, TRIM33, TRIM37, TRIQK, TSC22D3, TSPAN13, TSPYL1, TTC39A, TUBA1A, TUBD1, TXNIP, UBL3, UGDH, USP32, VAV3, XBP1, YPEL2, ZBTB10, ZNF217, ZNF627, ZNRF1

Down-regulated or lower (250):
S100A8, CCDC71L, CFB, SLC16A1, FN1, S100A6, PEA15, OSMR, TLCD4, GRAMD1B, RABGGTB, FLT1, ATP6V1B2, FNDC3B, PTPRM, LAMC2, ZC3H12C, CDC42BPA, P3H2, EHF, NIPA2, AKR1B1, SLC6A15, BTG3, RARRES1,
EGFR, STEAP4, PHLDB2, DCBLD1, ATP1B1, EGLN1, GPAT4, TNFRSF21, ANTXR1, ETV6, ABCC4, CTSC, HSD17B2, ICAM1, LPCAT2, AKAP12, TGFB2, FSTL1, PXYLP1, MICAL2, CXCL8, NCOA7, SERPINB3, TMBIM1, ITGA1,
INHBA, CCNA2, BNC1, SERPINB5, CLIP4, BIRC3, TM4SF1, SERPINB7, ACSL4, ESF1, ITGB8, PLAT, ST6GAL1, SLC39A14, LAMA3, ERAP2, LRRK1, SLC1A4, ZDHHC5, S100A7, LRRC8D, CLMP, NFKBIZ, TMEM45A, NAT10,
TP53BP2, EXT1, CTSZ, PDE4B, RP11-726G1.1, ZNF462, CHML, PTGS2, HEPHL1, LUZP1, PYGL, CDK6, PPP4R1, DSC2, IRF6, ADGRF1, RAI14, GCLM, CALD1, RND3, CASP3, JAG1, EXT2, COXFA4L3, SERPINB2,
FXYD5, ANXA8, DUSP10, SFRP1, AGPS, TNFAIP6, CXCL6, RECQL, RBMS2, PLSCR1, SYT14, EIF3M, CHST3, LCP1, CLDN1, MSN, FRMD6, VGLL3, STRIP2, COL8A1, ANOS1, PRRG4, SLC25A37, KNL1, S100A9,
DCBLD2, BRD7, CBFB, DDX60L, LRP8, SSRP1, RBP1, MYOCD, WNT5A, IL24, CCL2, CXCL1, IGFBP3, LAMB1, MALT1, FBN1, RP5-862P8.2, CXCL3, TMEM123, BMAL2, RDH10, THBS1, KIF18A, OVOS2P, RCN1,
PDP1, LIMCH1, DSE, GDA, PALLD, NECTIN3, BCAT1, ELL2, ERRFI1, RNMT, RNF145, CYLD, SAV1, MKKS, SH3KBP1, KTN1, AKT3, GNE, ETS1, DENND2B, TMX3, SLC43A3, CXADR, TNFAIP3, TGFBI,
ARHGAP11A, PRKAR2B, FADS1, CRYBG3, INAVA, GPRC5A, ZDHHC2, LBR, EMP1, CDH13, SAT1, A2ML1, HAUS6, HSD17B12, KLHL5, CDC42EP3, AIDA, SLC7A6, MPZL1, SERPINB4, ANXA1, LMO7, CDCP1, CAPN2, ZDBF2,
HMMR, ZNF532, SOX9, ROBO1, NDC80, IL1A, DNTTIP2, PLAU, DEGS1, FBXO32, GREM1, KIRREL1, PTPN2, FADS2, FERMT1, RCAN1, NCEH1, NAE1, ALDH1A3, SLPI, SOD2, NIBAN1, ANXA3, TNC, HDAC9,
PSIP1, CNTLN, C3, F3, CD44, PRKD3, IL1B, ERO1A, SH3TC2, SOAT1, LCN2, NEDD4L, FDCSP, PDE4D, FAT1, NAMPT, EDN1, CENPF, S100A2, CCL20, SPRED1, OLR1, SLC39A8, MCTP2, CSGALNACT1
